# BRD-K69425327

Organism: Homo sapiens
Source: Harmonizome dataset LINCS L1000 CMAP Chemical Perturbation Consensus Signatures
Set type: small molecule perturbation
Association: gene-small molecule associations by differential expression of gene following small molecule perturbation
Measurement: gene expression by L1000 assay

Increased expression (1):
- PAK1 (p21 (RAC1) activated kinase 1)

Decreased expression (7):
- RPS6 (ribosomal protein S6)
- DMD (dystrophin)
- CHD1L (chromodomain helicase DNA binding protein 1 like)
- UNC93A (unc-93 homolog A)
- ITIH2 (inter-alpha-trypsin inhibitor heavy chain 2)
- ARGLU1 (arginine and glutamate rich 1)
- AMT (aminomethyltransferase)
